Gene list: GSE179002_4_v_7_caprin1_mouse
Species: Mus musculus (genes given as human orthologs)
Database: Harmonizome dataset RummaGEO Gene Perturbation Signatures
Description: rna seq wt 2h rep embryonic stem cells (escs) alpha amanitin time escs vs rna seq caprin1 ko clone 4h rep 1 embryonic stem cells (escs) alpha amanitin time caprin escs (RummaGEO, )
Study: GSE179002
Link: https://rummageo.com/term-search?q=GSE179002
Set type: gene perturbation
Association: gene-gene perturbation associations by differential expression of genes across RNA-seq samples from NCBI GEO
Measurement: gene expression by RNA-seq

Increased expression (1070):
MME JAM2 GPX3 CPD NDUFAF4 CAPN7 SPPL2A ATP6V1G1 SIRT1 DAP KRR1 GNL3 RIGI COL27A1 GLS TOM1L2 P3H4 RAI14 GABARAP RBBP6 PPFIBP2 PLAT SLX1A ZNF326 IFRD1
TIMP2 CNIH1 CKAP2L RBIS PRELP ATP6V1A LRRC70 GDAP2 DENR SRPK1 TTL ANKRD12 MINDY2 LIFR PHKG1 CDC73 TWF1 VPS33A PCF11 GALNT1 SLC7A5 LRATD1 RRAS2 SMURF1 CDC42
SARS1 ANXA4 LGALSL RPS29 TMSB10 SCEL MAPRE2 TRIP11 TMEM9B GSPT1 YTHDC1 ARL8B UBE2K KRT6A FUBP3 TUT7 CTSB PTPN23 AKAP8 SELENOT PTDSS1 KPNA1 PRKAA1 TAX1BP1 RNF19B
DNAJB11 CYP20A1 IARS1 ELOA VPS4A CLGN TMEM120B RASA2 SLC20A1 COLGALT1 PRAF2 CERS2 ATP6V0D1 CD9 CRYAB APPL1 NSUN3 CLINT1 MTHFD2 COL6A2 LMO4 AKT1S1 CWC22 SENP6 CTTN
ATXN10 NOL6 BICC1 RAP1B CCDC6 AP1S1 TMF1 C1GALT1 RUNX1 VPS29 ARIH2 TAF7 NUCB1 CYB5R1 DPH6 TATDN2 YWHAZ TMC5 SCAMP1 ZBTB38 PRKCA PRPF39 EXOC8 CHN2 LRRC27
NDEL1 NMD3 ZDHHC9 HNRNPH2 SLC30A7 GNS ACOX1 KAT2B WASHC2C MPC1 SOX7 CA2 MAP3K2 GCC2 ARL8A LETM1 DBF4 CMPK1 TMEM38B PITPNB MEGF9 ACTR2 MTREX ERGIC2 GSN
OR4K5 SDE2 YRDC CEPT1 TMOD3 VAPA SELENOS FAM20B PKP4 SLC7A6 RBM22 DUSP3 USP53 CISD2 SH3GLB1 RALBP1 NCKAP1L RICTOR TOR3A RPF1 TSLIG3A EWSR1 UBE2N ZBTB1 IMMT
EXOSC1 NARS1 CPEB4 SMC6 KLF3 USP54 STXBP5 CNOT2 KCTD9 ATP6V1C1 TOR1AIP1 SDAD1 UFM1 NFE2L1 FEZ2 FAM8A1 DDX46 TMX3 SCP2 ABCC1 WDR1 RPL29 DIO2 SNAP29 SMARCA2
HNRNPA2B1 DKC1 PMPCA PHTF2 DDX42 PLEKHA1 CDC5L PGGT1B RCN1 ZNF800 WFS1 TNK2 AKAP12 ATE1 CHUK PTK2 SEC62 CNOT4 ACADL SPTY2D1 EBP ZNRF2 ASAH1 VAMP8 DNM1L
SYNE1 FNDC5 SYNCRIP ALKBH8 IKBKE DNAJB14 SFR1 SLMAP CD63 SELENOW RETREG1 MPHOSPH6 PDCD10 CGGBP1 LMNA BAG2 RAD23B OXR1 UBE2Q2 MAPRE1 TRAPPC6B BCCIP LIPA STAT1 RNASE4
YWHAH RAB8A TXNDC17 AFG2A ABO SLCO2A1 STARD4 RPS23 RNF115 APP LAMP1 CSGALNACT2 SASH1 ZCCHC9 GNG10 CHMP4B LAMTOR3 PAK2 PCDH19 U2AF1 FLT1 MEP1B RAD17 ISG15 BCAP31
PPP1CB ICMT SLC39A2 SAP18 PAXBP1 EDF1 SLU7 DHX33 SELENOI GNAZ BRD4 KLB TOLLIP GHRL IBTK EPRS1 LIPE RAB7A FKBP15 CARMIL1 AMMECR1 LRPPRC RPN1 SLC7A1 TMEM33
WAC PHF8 PHF3 SACM1L MYO1D MOSPD2 RPS26 AFF1 HELQ CCNYL1 RBM18 AZIN1 ZFAND2A ABCA5 COCH TAF1D SURF6 ARPC3 ABCC5 PTPN21 CBLL1 ABCB7 PDZD8 DUSP11 UGDH
HHEX TPM3 SNX30 ARFIP1 PDPN CSMD3 SAMD9L TSPAN18 PXK MCU SOS1 DLC1 PIAS2 PPP3R1 LSM12 MYO1C EPS8 ARMC1 SECISBP2L FERRY3 AP3S1 CARNMT1 DNTTIP2 IFNGR1 NDUFS5
GTF2H1 NUP153 TMEM167B SLC36A4 DNMT3L MIA2 C11orf24 EXOC6 ITPR2 KTN1 KHDRBS1 VPS35 FOXN2 CCK AHCTF1 TENT4B FLVCR1 ANO6 FOLR1 TBK1 TEAD1 XPO1 PDIA3 PANK3 IGSF11
NAPG UBE2G2 SDC4 LYN PURB TLK2 MEAF6 MCFD2 POLR1F JADE1 USP32 CALR GNAI3 CRLS1 PECAM1 SRP19 SLC25A40 DBT TMEM87A NLN TMEM41B IDH3A SMC2 PPT1 MESD
FOXK2 SMARCA5 SAMTOR UBAP2L B2M PAIP1 BRAP CANX PPM1H DDX23 TOMM20 SNAP23 KCMF1 CHMP2B HAUS6 SORD NOP14 ABI1 YTHDF3 HNRNPLL MRTFA CDIPT CUL5 IGF2BP1 TTC39B
IPPK CEMIP EPB41L3 HM13 EHD4 HTRA1 IGIP DHX15 FTH1 CCDC184 NAA50 MRPS18B EEA1 MAP4K3 DOCK10 ATP6V1D B4GALT6 CCNT1 MAP4 PMM2 VPS26A NT5DC3 ARHGAP21 ZFP42 KIF21A
SYPL1 GNGT1 ADAM10 LARP1B VMA21 BCLAF1 HNRNPA3 TMEM106B OSTM1 KLF10 XPNPEP1 STAM2 NRDC BMAL1 ATP6V0A2 RBBP8 ARPC2 SLK SC5D TRAK2 HNRNPUL1 CRIM1 MIMS1 CYB5R3 TAB2
SUCLA2 CD164 MTFR1 MBP SP100 ATP6AP2 PPP2R2A MEF2A MGAT4D POLE3 ENPP6 TINAGL1 TOPORS RORB MPHOSPH10 CALU YAP1 MICAL2 NIBAN1 SUPT6H COPB2 EIF4E CAMSAP2 TRIM2 PNPT1
TOP1 YME1L1 AUP1 SDF4 FAR2 CLCN5 PTP4A2 TTC13 HNRNPU CMTM3 ERLIN1 CWC27 SLC44A3 NPTN RPL21 IMPDH1 HNRNPDL RANBP2 TIMP3 RBM25 LIN7C NIPA2 PRR13 CTNNA1 EOMES
ELL2 RSL1D1 SFPQ FECH KPNA4 LACTB2 TMEM167A RPP25 IL13RA1 FAM3C SNX12 RHOA FAM114A1 SRSF5 DAZL IRAK3 TXNL1 DDX5 PFN1 ZDHHC5 PPP1R2 L1TD1 UBA6 CA8 RXFP1
SLC35B4 THOC2 FAM120A STRAP EXOC5 IFI27L2 SPECC1 FNIP1 POU5F1 FBXO11 RASGRF2 NMT2 NPFFR1 STX7 PCGF5 SLC3A2 EVI5 UPF3A SAV1 PCDH20 MYO1E NSD3 IFIH1 GCSH ABCD3
HECTD2 TERF1 PTP4A1 KIF5B PKN1 FGF1 AKIRIN1 SLC38A7 MOSMO SHISA5 AGA S100A16 CAB39 ZZEF1 SYNE3 ANKRD22 KRAS GABPA THOC1 SNX7 SPP1 ATP1B3 ESYT2 LRRC8C JAK1
HSP90B1 API5 SLC25A46 RBM3 NUDCD1 ALG5 UCK2 SGPL1 SNRPD1 DNAJC1 RABEP1 TMEM62 HNRNPUL2 TARS1 PTGES3 NCOA3 ERO1B MAX NUP50 UBXN2A TBC1D8B ATF6 CCDC127 SF3B1 TPR
NSUN2 SLC6A8 TRMT10A SEC23A PRKX ARID4A HYCC2 B3GALNT1 BAG5 NUCLEOLIN ADAM19 PMEPA1 WASL RBM17 NUS1 RALA NOL8 PNN ANKRD44 GXYLT1 IDH1 GNPNAT1 NUCB2 SMNDC1 TCERG1
LCP2 LATS1 SERBP1 SLC39A14 ATP11A UBE2D3 PTBP3 NFATC1 FUS BMP6 PI4K2B DUSP23 DSE GLIPR1 TAF7L CHST12 MFSD1 PBDC1 EIF4G1 FAF1 CAMLG HYOU1 BMS1 IFNGR2 EPHA2
PLAUR TIPRL NUFIP2 TRPM6 TGFBR2 TOMM6 CHST15 MYO7A WDR43 DNAJC8 NRG1 SERF2 CUL3 TNPO3 ZNF296 CFAP43 ICOSLG LGALS8 RNASEK ATF5 CALM1 EIF4E2 CLIC4 GAR1 RAB1A
PHF1 INPP5A REEP5 WDR38 CHMP1B MIA3 PTPRM TRIP12 MANF CFDP1 SLC39A8 LRRC58 FNBP1L NUDT9 PIK3AP1 ADH7 CTCF SLC38A1 SPRYD7 UGCG GFOD1 VNN1 ARL1 KATNBL1 GNAI2
WBP2 SYNJ1 CXCL16 PPIG TXNDC9 AFF4 S100A10 DENND1B F2R PITRM1 DIDO1 BLTP3B RAB2A RAB33B STX12 HSPA9 RABGEF1 MOSPD1 RPL5 LEPROT SNX9 HERC4 CLTB HEATR5A HIF1A
FMR1 ANKS4B CSTB ZCCHC17 KLKB1 ACADSB DEGS1 RGS4 DNAJC13 RPL36AL ACVR1 USO1 PAF1 FKBP2 ARF3 FGF10 WWC2 PDE6A RENBP MYO9A RNF111 COBLL1 HNRNPK ABHD5 RAB31
CCDC186 CRELD2 ANXA7 ESCO1 SLTM THBD YKT6 C1orf116 SLC13A5 CTCFL OSBPL9 GGNBP2 WASHC5 TAF3 CAPN1 IL23A CLN8 RBM27 KCNC1 SNX25 SOS2 COMT NFIA WTAP PLEKHG3
GFPT1 ZBTB7A PHF20L1 ARHGEF26 ACLY DNAJB6 HMOX1 APH1B CLOCK BHLHE41 TSR1 UBQLN1 NAA15 SLC39A13 RAPGEF2 ATP6V1H MAT2A PSMD7 DPP7 DPPA2 RAB5C BZW1 PACSIN2 LNPK NRN1
EIF2AK2 FBXO22 GSK3B GATAD2B ATXN2L TMCO1 NSFL1C HSPA13 BAG1 GARS1 ETF1 PUM3 MPZL2 USP18 NUP54 NPEPPS IPO8 RAC1 EIF3A TRPT1 DRAM1 SOCS3 BST2 DNAJC25 KCNK1
MFN1 FABP3 LIPG MTDH PPP1R15A RRAGC RAPH1 APMAP SELENOF CRAMP1 BROX ZFP91 STOX2 KRT25 BTAF1 PURA COL6A3 TDRD7 SUMF1 SFRP5 XRN2 PPP4R2 GLRX2 LMBRD2 TMEM68
ADIPOR1 SOD2 TNFRSF21 GLUD1 KPNB1 RIOK1 ZNF148 NAGPA ZC3H18 LIN9 RAB11FIP5 RBM7 RNF6 PDHA1 SSR3 YIPF6 SGMS2 ANKRD13A OSTF1 HSD17B12 TTC19 LAP3 GOLM2 CFAP69 PPAT
KIDINS220 ATP2A2 RPS6KA4 GPANK1 ATP6AP1 ALDH1L2 CALB1 BMPER ARL6IP5 CDK11B SEC11C CAVIN4 PGRMC2 RFC1 CHIC2 EIF2S2 UBE3C MARCHF7 EEF1E1 ARF4 PPP1R16B HNRNPF FBXO15 CTSA MYL12B
RPL23 GDI2 AP3M1 LIMCH1 RIPK1 USP8 SNX4 LGALS3BP TMX1 MTUS2 OSBPL8 GHITM DCAF13 PRKAR2A ZNF449 DNM2 CAMK2N1 FLNB DDX3X ZPR1 EBF1 PDP2 CSGALNACT1 PITPNA RLIM
IKBIP DNAJB9 RPS24 IRF7 DIS3L FAM163A ASCC3 UXS1 MTMR2 GAS2L3 NOP56 HNRNPAB BCL11B SUCLG2 PCYT1A DDX10 PDE8A TOR1AIP2 LARP1 PRPF3 LIMA1 SP3 UBE2M NOM1 YARS1
ACADM FAR1 FTL CARS1 CSNK2A2 GGTA1 ZFP37 UTP15 MMGT1 WASHC4 GPAT3 PDHB DYNC1LI1 XPOT SPTLC2 CUL1 PSAT1 SEC63 TMED7 ZMPSTE24 SHCBP1 TFPI RAB35 EMC7 M6PR
LARP4 LRP2 CEP83 RYBP ITSN2 SLCO3A1 TAOK3 NLRP10 PSAP NEK7 PTGER4 KMT5A UBA5 IL1RN STAU1 LAMP2 FAM50A PTPN12 U2SURP OAT CAPZA2 BMI1 SGPP1 CCDC47 UBR1
NOLC1 COX7B MTMR10 GBA1 NFE2L2 STXBP3 UBXN8 POGLUT3 AMOT CACUL1 UBXN4 SDCBP USP12 DDRGK1 LGALS4 MTRR PARP12 FAM133B HNRNPD PRP4K ERLEC1 ARHGEF5 LRIG1 RPL30 PLA2G4C
MGAT2 ROCK1 USP14 CUL4B TEAD4 CNEP1R1 JDP2 ITCH C1orf21 RPL27A METAP1 HNRNPC RSAD2 MAPK1IP1L KYAT3 PABPC4 TADA2B USP16 TM9SF3 MRAS

Decreased expression (1199):
AAAS AARSD1 AASDH ABAT ABCA2 ABCA7 ABCC8 ABCD2 ABHD4 ACAA2 ACACB ACAD11 ACOX3 ACTR1B ACVR1B ACVR2B ADAD2 ADAM22 ADAMTS15 ADAMTS20 ADAMTS7 ADAMTSL4 ADAT2 ADCK5 ADGRA3
ADGRB1 ADGRB2 ADGRG1 ADGRL1 ADGRL3 ADH5 ADNP2 ADSL AFAP1L1 AFF2 AGAP1 AGAP2 AGBL5 AGGF1 AGRN AKAP3 AKR7A2 ALAD ALDH1A2 AMN1 ANAPC2 ANAPC5 ANAPC7 ANGEL1 ANKRD13D
ANKRD6 ANTKMT AP3S2 APBA3 APBB1 APBB3 APEH ARC ARHGAP19 ARHGAP28 ARHGAP32 ARHGAP45 ARHGEF10L ARHGEF19 ARHGEF25 ARHGEF4 ARID2 ARID3B ARID4B ARID5A ARL2 ARMC10 ARMCX2 ARMCX4 ARPC1A
ARRB1 ARRB2 ARVCF ASAP3 ASCL2 ASDURF ASF1B ASIC2 ASPG ASTN1 ATP13A2 ATP5F1D ATP5MF ATXN1L ATXN7L2 AURKB B4GALNT4 BAG6 BAHCC1 BAIAP3 BAMBI BANP BAP1 BARD1 BBC3
BBS1 BBX BCAM BCKDHA BCL2L13 BCL3 BCL7A BCL7C BCL9 BCORL1 BEST1 BHLHA9 BICD1 BICDL1 BMF BMP4 BMP7 BRAT1 BRD3 BTBD2 BTG2 BTLA BUB1B BUB3 C11orf71
C14orf132 C19orf53 C1orf122 C1orf159 C1orf198 C1orf226 C1QTNF4 C2CD3 C7orf25 CA11 CA14 CABP1 CACNA1H CACNB1 CACNG4 CADPS CALCOCO1 CALCR CAMK1G CAMKK1 CAMKK2 CAND2 CARD10 CARMIL3 CASP3
CASZ1 CBARP CBLN3 CBX1 CBX2 CBX7 CCDC106 CCDC136 CCDC191 CCDC28B CCDC77 CCHCR1 CCL27 CCN1 CCNB2 CCND3 CCNG2 CCP110 CD74 CD83 CDC20 CDC42EP1 CDCA7 CDCA7L CDH24
CDH8 CDIN1 CDK5RAP2 CDKN1C CDON CDS2 CELSR1 CELSR2 CEP131 CEP68 CEP78 CHADL CHCHD2 CHDH CHEK2 CHKA CHMP1A CHRNA4 CHST1 CHST10 CKAP5 CLCN3 CLDN3 CLDN4 CLPB
CLSTN2 CLSTN3 CMIP CNOT10 CNP COG4 COL18A1 COL22A1 COPG2 COQ6 COQ9 CORO7 COX7A1 COX8A CPNE7 CPSF1 CPT1C CPZ CRIP1 CROCC CSAD CSRNP2 CSRNP3 CSTF2T CSTPP1
CTC1 CTNNB1 CUEDC1 CUL9 CUX2 CXorf58 CXXC5 CYB561A3 CYFIP2 CYP26B1 CYP39A1 DAB2IP DACH1 DACT1 DAG1 DAPK1 DAPK3 DBNL DCAF4 DCAF7 DCAF8 DCHS2 DCLK2 DCP2 DDAH2
DDC DDIT4 DDX39B DENND11 DENND4B DET1 DGKD DGKZ DGUOK DHX30 DHX35 DIPK1B DIXDC1 DLK1 DLL3 DLX3 DMRT1 DMRTA2 DNA2 DNAH1 DNAH8 DNAJB5 DND1 DNM1 DNMT1
DNMT3A DPF2 DPF3 DPYSL5 DTNB DTX1 DTX2 DTX3 DTYMK DUSP16 DUSP22 DYNC2I2 DYNLL2 DYRK1B DZIP3 ECHS1 EDC3 EDC4 EDIL3 EDNRA EFCAB7 EFNA3 EFNB3 EFS EGR1
EGR3 EGR4 EI24 EIF2D EIF3F ELL3 ELOVL2 ELP2 EME1 EMG1 EMILIN3 ENDOV ENO3 ENSA EP300 EPB41 EPHB4 EPN3 EPOR EPPK1 ERAL1 ERBB3 ERCC5 ERF ERH
ESPL1 ESPN ESRRA ESX1 ETNK2 EVA1B EVL EXO1 EXO5 EXOC7 EXOSC5 FAAP20 FAM110A FAM117A FAM13A FAM162A FAM171A2 FAM216A FAM53C FANCA FANCD2 FANCE FANCF FANCI FBF1
FBXL15 FBXL20 FBXO10 FBXO27 FBXW4 FBXW5 FBXW9 FCHO1 FCSK FDXR FGD1 FGGY FIGN FIGNL1 FIGNL2 FKBP5 FLYWCH1 FMN2 FNTB FOS FOSB FOSL2 FOXC2 FOXO4 FOXP4
FREM1 FREM2 FRMD5 FRMD8 FSD1 FUCA1 FUZ FZD10 FZD2 FZD7 GABRA3 GABRP GADD45B GALNT7 GART GAS1 GAS2 GATA5 GBA2 GFER GINS2 GIPC1 GLI1 GLIS2 GLO1
GMPR GNA15 GNPAT GON4L GOT1L1 GPATCH8 GPC2 GPM6A GPR137C GPR162 GPR20 GPRASP1 GPRASP2 GPRC5C GREB1 GRHL2 GRHPR GRIK5 GRK6 GSE1 GSTT1 GSTZ1 GTF2E1 GTF2H3 GTF2H4
GTF2I GTF2IRD1 GTF3C1 H1-10 H1-5 H2AC20 H2AX H2AZ2 H3C13 HAGHL HAP1 HAPLN1 HAT1 HAUS1 HAUS5 HDAC6 HDX HEATR6 HEMK1 HIF1AN HIF3A HIKESHI HIP1 HMBOX1 HMG20A
HMG20B HMGB2 HMGXB4 HNRNPH3 HOMEZ HOXB1 HOXB13 HOXB4 HROB HSD11B2 HUNK HYAL2 ICE2 ID3 IER2 IFT122 IFT172 IFT74 IFT80 IFT81 IGF2 IGFBP2 IGFBP5 IGHMBP2 ING4
INPPL1 INSL6 INTS3 INTS7 IP6K2 IRF1 IRF2BP2 IRF6 IRS2 IRX3 ISOC1 ISYNA1 ITSN1 JAG2 JAZF1 JPH3 JPT1 JPT2 JRK JUN JUNB KANK1 KANK3 KANSL1 KANSL2
KANSL3 KAT8 KCNA5 KCNC3 KCND1 KCNJ4 KCNJ8 KCNQ3 KDM1A KDM2A KDM3A KDM4A KDM5B KDM5C KDM6B KDM7A KIAA0586 KIAA1671 KIAA1958 KIF20A KIF21B KIF22 KIF2C KIRREL1 KLC3
KLF7 KLHDC8B KLHDC9 KLHL23 KLHL24 KLHL34 KLHL7 KLHL8 KNTC1 KREMEN1 KRT15 KRT18 KRT19 KRT7 KRT8 KYAT1 LAMA5 LAPTM4B LARS2 LBR LDB1 LHFPL2 LIMD2 LIX1 LLGL1
LLGL2 LMAN2L LMNB2 LMTK3 LOC728392 LPIN2 LRFN1 LRFN3 LRRC28 LRRC3 LRRC42 LRRC61 LRRCC1 LRRTM1 LRWD1 LTBP4 LUZP1 LZTR1 LZTS2 MAB21L3 MAEA MAGED2 MALSU1 MAML1 MAN2A2
MANEAL MAP1LC3A MAP1S MAP3K10 MAP3K12 MAP3K15 MAP4K1 MAP4K2 MAPK12 MAPK13 MAPK8IP1 MAPKAPK2 MARCKSL1 MARF1 MAS1 MBD3 MBD5 MBNL3 MBOAT2 MBTD1 MCAT MCM3AP MCM6 MCM8 MCRIP1
MDFI MDH1 MDK MEAK7 MED24 MEGF6 MEGF8 METRN METTL23 METTL26 MEX3B MFSD6L MGAT4B MGAT5B MGRN1 MIB2 MIDEAS MIF MIPOL1 MIX23 MKNK2 MKRN1 MKRN3 MMP11 MMS19
MPND MPP2 MPPED1 MPPED2 MPZL1 MRI1 MRNIP MRPL24 MRPL33 MRPL45 MSI2 MST1R MSX2 MTA1 MTMR14 MUS81 MYH7B MYRF NAA35 NACAD NAP1L5 NAPRT NARF NAXD NBEAL2
NCAPD2 NCAPH NDUFA7 NDUFAF3 NDUFS7 NEIL3 NEK1 NELFCD NELFE NFATC4 NFKBIE NICN1 NICOL1 NINL NIPSNAP1 NISCH NKD1 NME3 NMRAL1 NNAT NODAL NOL4L NOSIP NOTCH3 NOVA2
NPEPL1 NPHP1 NPPB NR2F6 NRARP NRTN NSMF NT5DC2 NUDT14 NUDT18 NUDT5 NUP133 NUP188 NUP210 NUP37 NUP43 NUP88 NUSAP1 OAZ2 ODAD1 OGFR OGG1 OIP5 OLFML1 ORAI3
OTUD1 PABIR2 PACS1 PADI2 PAIP2 PALD1 PALM PANK2 PAQR3 PARP1 PATZ1 PBX2 PCDH17 PCDHA10 PCDHGC4 PCLAF PCNX4 PCTP PDE6D PDE7A PDGFB PDP1 PDXP PEBP1 PEF1
PEG10 PELI2 PEX19 PFAS PFKM PGAM1 PGBD5 PGGHG PGLS PGPEP1 PHACTR2 PHC2 PHETA1 PHF21A PHKB PHLDA2 PHLDA3 PHYHD1 PIGM PIGN PIGX PIK3R3 PIK3R4 PIMREG PIN1
PITPNM1 PKDCC PKM PKNOX2 PLA2G12A PLA2G6 PLAG1 PLCB3 PLCG1 PLEKHA2 PLEKHA7 PLEKHG6 PLEKHN1 PLPPR3 PLTP PLXNA2 PLXNA3 PLXNB1 PM20D1 PMFBP1 PNKD PNMA8B PNRC1 POC1B PODXL
POGZ POLA1 POLD1 POLE POLL POLN POLR1C POLR2D POLRMT POU3F3 PPCDC PPIL1 PPL PPME1 PPP1CA PPP1R16A PPP1R26 PPP1R35 PPP1R37 PPP1R9A PPP1R9B PPP4C PRDM11 PRICKLE1 PRKD2
PRKDC PRKRA PRMT7 PROSER2 PROSER3 PRPF40B PRPF6 PRPSAP1 PRPSAP2 PRR11 PRR36 PRR7 PRRG3 PRTG PRXL2B PSKH1 PSMB4 PSME2 PSMG3 PTCH1 PTK7 PTPA PTPN6 PTPN7 PTPRF
PTPRS PTPRU PTRH2 PURG PWWP3A PYCR3 QPRT R3HDM4 RAB11FIP3 RAB38 RAB3D RABGAP1 RACGAP1 RACK1 RAD51 RAD51C RAD54B RADX RAI2 RALGPS1 RARA RASL10B RBCK1 RBM42 RBMXL2
RCCD1 RCOR2 RDM1 REC8 RECQL5 REEP1 REEP2 RELB RETREG3 REV1 REV3L RFC3 RFC4 RFLNA RFX3 RFX5 RGL2 RGL3 RGP1 RGS14 RHBDF2 RHOB RIMBP2 RNASEH2A RND2
RNF114 RNF144A RNF145 RNF169 RNF182 RNF187 RNF208 RNF38 RNF40 RNF5 ROBO2 ROR2 RPH3AL RPL13 RPL19 RPL22L1 RPL27 RPL35 RPL36 RPL8 RPP25L RPRM RPS14 RPS2 RPS27L
RPS6 RPS9 RRAGB RRM1 RTEL1 RTKN2 RTL6 RTN3 RTN4RL2 RUVBL2 SAAL1 SAC3D1 SAMD14 SBK1 SCAMP5 SCAND1 SCMH1 SCN8A SCRN2 SCT SDHAF1 SDHAF4 SDHC SDK2 SEMA5B
SEMA6C SENP8 SERINC5 SF3B5 SFRP1 SGCE SGSM2 SH2B1 SH2D3C SH3BP1 SH3BP5L SHANK3 SHC3 SHD SHISA3 SHKBP1 SHPRH SHQ1 SIK1 SIN3B SIPA1 SIVA1 SKA2 SLC12A5 SLC12A7
SLC16A12 SLC22A17 SLC22A7 SLC25A11 SLC25A23 SLC25A39 SLC27A3 SLC2A4 SLC2A8 SLC35F1 SLC38A3 SLC43A2 SLC4A8 SLC5A5 SLC68A1 SLC7A4 SLC8A2 SLF2 SLITRK5 SMAD6 SMARCB1 SMARCD1 SMIM12 SMIM36 SMIM38
SMO SMPD2 SMUG1 SMYD4 SNRPB SNRPD2 SNRPG SNRPN SNTB2 SORL1 SOX12 SOX13 SOX15 SPAG5 SPEG SPIN4 SPSB4 SPTBN5 SRCIN1 SRGAP2 SRL SRSF9 SSBP3 SST STAG3
STARD9 STAT5B STK11 STK36 STN1 STRA8 STRADA STRIP1 STXBP4 SUPT7L SUSD4 SVIP SWSAP1 SYNE4 SYNGAP1 SYNGR3 SYT3 TADA3 TAF6 TAF6L TANGO6 TAP1 TARS2 TBC1D14 TBC1D16
TBC1D8 TCEA3 TCF20 TCF3 TCTN1 TDP1 TDRD12 TEC TEF TEP1 TERT TEX14 TFAP2C TFCP2 TFRC TGFBRAP1 TGIF2 THAP3 THRA TIMCC TIMM21 TJP3 TKFC TLE3 TM2D2
TMC7 TMED4 TMEM131L TMEM132A TMEM132B TMEM132C TMEM134 TMEM143 TMEM147 TMEM164 TMEM200B TMEM269 TMEM276 TMEM38A TMEM64 TMEM88 TMEM9 TMUB2 TNRC6B TOP3B TOX2 TP53BP1 TP73 TPGS1 TPI1
TPK1 TPMT TRAFD1 TRAPPC6A TRAPPC9 TRERF1 TRIL TRIM37 TRIP6 TRMO TRMT1L TRO TSC22D4 TSEN34 TSEN54 TSPAN3 TSPOAP1 TSPYL1 TSPYL4 TSPYL5 TTC21B TTC23 TTC5 TTF2 TTYH3
TUBGCP4 TUFM TUSC2 TUT1 TWF2 TXNIP TYSND1 UBAC1 UBE3B UBE4B UCK1 UCP2 UHRF1 ULK1 UMPS UNC119 UNC119B UNC13B UROD USF1 USP11 USP19 USP21 USP22 USP29
VANGL2 VARS2 VASH1 VEZT VGLL4 VTN WASF3 WBP1 WDR6 WDR73 WDR86 WDR90 WFIKKN1 WIZ WNT5B WNT6 WNT8A WRAP53 WRN WSCD1 XKR5 XNDC1N XRCC1 XRCC6 XYLT2
YBX2 YDJC YEATS2 YPEL1 ZBTB12 ZBTB17 ZBTB37 ZBTB5 ZC3H6 ZC3H7B ZC4H2 ZCCHC18 ZCCHC3 ZCWPW1 ZER1 ZFAND1 ZFP36L1 ZFP41 ZFP90 ZFYVE1 ZFYVE28 ZMAT1 ZMIZ1 ZMIZ2 ZMYM3
ZMYND8 ZNF184 ZNF202 ZNF219 ZNF316 ZNF362 ZNF385A ZNF423 ZNF444 ZNF446 ZNF512 ZNF516 ZNF609 ZNF687 ZNF688 ZNF692 ZNF750 ZNF76 ZNF768 ZNF8 ZNF821 ZNF853 ZRANB3 ZSCAN2
